Organism: Homo sapiens
Source: Enrichr library LINCS L1000 Chem Pert
Set type: genes differentially expressed after treatment with a drug or compound
Resource: https://clue.io/

Up-regulated or higher (57):
ABHD6, ACAA2, ACSBG1, ADAM17, AGRN, ALG12, ARHGAP26, ASMTL, ATP2A3, BCL7C, BCLAF1, BCR, C1orf56, CAPG, CAPN10, CARS2, CCDC170, CCND2, CDK17, CEP104, CHRNA4, CLDN7, COPZ1, DAPK1, DBH,
DYRK2, DYSF, ELF5, EMC7, ENDOU, FAM149B1, FHL1, GLE1, GLP1R, GPRASP3, GUCY1A1, IFNW1, IFT122, KCNF1, KCNK7, NCKAP1, NPAT, NUP98, OGFOD1, PIGB, PNP, RAD50, RASL12, SH3BP5, SYK,
TAF1A, ZNF93, ZNHIT1, ZRSR2, ZSCAN12, ZYX, ZZEF1

Down-regulated or lower (65):
MBTPS1 CDS2 EXOC7 ANKRD2 NAXD FAM117A GPD2 ALDOC GABBR1 ST3GAL5 CES3 CNOT4 LSR ATF4 FN1 MYL9 ANKRD36BP2 KLHL35 EPRS1 TAOK2 ZKSCAN5 CHTOP EGFR TM9SF3 CDK11A
RAI14 GAR1 FOLH1 EPS8L2 ACVR1 IL1A ASS1 CDT1 DUSP3 CD58 WASF3 CYP1A1 AMD1 CD3G CLEC5A ARL1 ANO10 BBLN KIF14 TMCO1 ELF5 FBLN2 ATP8B4 CA5BP1 ACTB
CDK4 CDC16 GPLD1 CDKN1A CD4 NALF2 EXOC2 CALD1 CALCRL HAUS7 ABCD1 FAM120A LRRC41 TOPBP1 ATP2A3

Gene set: CPC006 MCF7 24H-sb 225002-11.1
